Organism: Homo sapiens
Source: Enrichr library LINCS L1000 Chem Pert Consensus Sigs
Set type: genes differentially expressed after treatment with a drug or compound
Resource: https://maayanlab.cloud/sigcom-lincs/#/Download

Up-regulated or higher (246):
FHL1, PFKL, TLR4, SOX9, COL9A2, CDCP1, AUTS2, KRT81, IRAK1, ZFP36L1, MAMLD1, COQ2, HNRNPH3, MET, BCAS3, HK2, ZNF274, CENPE, RRBP1, TMEM158, CEP55, EREG, ENC1, TRIB3, PDE8B,
CRELD2, IARS2, XYLT1, PLAC8, VTCN1, EXT1, NID2, RASA1, SMARCA1, GNA11, FCN1, PLXNB2, SUN1, TRAPPC3, HSD17B6, DPYD, PAX6, HACD1, RPS4Y1, GPR65, GALNT14, GALNT7, CCDC86, VCL, MCTP1,
PCP4, CTPS1, MAGEA4, HMGCS1, PLAAT1, CLGN, PNMA2, ANXA3, KLK3, MMP7, ID4, ANOS1, RIN2, CXCL10, GABBR1, MEST, KRT19, ALOX5, ZEB1, LEF1, PFKM, SORD, NCAPH, NXN, TTC3,
PTX3, TRIB2, KDM5D, CDC7, CXCL11, TNIK, NAMPT, RXRA, TACSTD2, TPTE, CYP1B1, GBP1, GINS1, MYO5C, NOTCH2, NDRG4, CCNB2, MAGED1, ODC1, CHST11, SLPI, MS4A3, PYGB, NAV2, VPREB1,
LDOC1, UBE2C, CKAP4, SAMD4A, EIF2S2, SLC7A7, KRT15, PLEKHM1, KRT7, LMNB1, FUT9, PACSIN2, NOC3L, TFAP2C, HAS2, ANKRD27, SLC24A3, G6PD, IL13RA2, NAP1L3, IRS2, DCT, SSX1, MICALL1, BUB1,
IGLL1, TARDBP, DDX3Y, TOP2A, RAD23B, GNAS, EFHD2, TSC22D1, DMXL2, COG2, CSGALNACT1, SOX11, BPI, CD40, ADGRA3, HES1, MLPH, YME1L1, TFPI2, ASPM, CHIC2, YKT6, CYBB, DLGAP5, LIMCH1,
SVIL, ACTN1, PDGFRA, USP1, APOBEC3A, TMX4, PDIA3, HHEX, MYH10, ZSCAN18, GSDME, CITED1, GABRE, KCNJ16, EIF1AY, ATXN10, AMIGO2, DNAAF5, S100A12, HK3, PRKCA, PSMF1, CLDN4, SNX5, SRSF6,
FLNA, IKZF1, KIF14, HIRA, SLC14A1, SPRY2, CXCL9, IGFBP1, GPX3, KANK1, TSPYL5, RTN3, NRP1, SLCO1B3, RIPK4, LCP1, SORT1, SCN3A, TFAM, FXYD5, DKC1, SCEL, ATP8A2, CASP10, UQCRFS1,
KIF15, NOVA1, KCTD12, DNTT, APOBEC3B, PBX1, FST, NEUROD1, MCM3, NRCAM, CD9, GALNT3, KIF23, SLC5A6, MNDA, KIF11, SRSF5, AKT3, KLK2, FGR, KIF20A, JCHAIN, HLA-DPA1, CENPF, CD52,
PEA15, VPREB3, CD44, CCND2, KCNMB1, CTSZ, NUP50, DUSP5, SRC, LTF, RABGAP1L, PNMA8A, APMAP, CEACAM8, CTNND1, TGM2, SPINT2, GNG11, JAG1, CHI3L1, NME4

Down-regulated or lower (243):
ABCB1, ACOT7, ACTA2, ADAM28, ADIRF, ADM, AGTR1, AHCYL2, AIP, AKR7A2, AKR7A3, ALDOB, ALPL, ANPEP, ANXA5, AOC1, AQP3, ASPA, ASS1, BBOX1, BCAS1, BHMT, BIN1, BPHL, BPIFA1,
C3, CA12, CA2, CADM1, CALML4, CASP2, CASP4, CAVIN3, CCL20, CCND1, CD36, CDK18, CDK2AP2, CDKN1C, CEACAM5, CFB, CFI, CH25H, CHN2, CHRNA3, CHST1, CLDND1, CNIH1, CNOT4, COL14A1,
COL15A1, COL9A3, COPZ2, COXFA4L2, CPT1A, CRABP2, CRIP1, CXCL14, CXCL8, CYB5A, CYFIP2, DAB2, DAXX, DAZAP2, DNAJB9, DRC9, EAPP, ECI2, EEIG1, EGLN3, EGR3, EIF1AX, EIF2S3, ELL2, ENPP2,
EPHB2, ERBB3, EVA1B, F13A1, FBN2, FBXO2, FCGBP, FGB, FGFR1, FKBP1B, FKBP5, FOLR2, GADD45G, GATM, GBA3, GDF15, GJB1, GMDS, GNAI1, GOLT1B, GPER1, GPNMB, GPR137B, GPX2, GREM1,
GSTA1, HBB, HILPDA, HOXC6, HSD11B2, IFITM1, IFITM2, IFT25, IGBP1, IL17RB, IL6R, IMPA2, ISG20, ITM2C, KLF6, LEFTY1, LGALS4, LSM5, LYN, LYZ, MAB21L2, MAF, MAFG, MAN1A1, MBTPS1,
MCAM, MCL1, MCOLN1, MDK, MRS2, MSLN, MT1E, MT1F, MT1G, MT1H, MT1HL1, MT1X, MTUS1, MUC5B, MVP, MXD4, NAT1, NCK1, NDE1, NDRG1, NEDD9, NFATC3, NFU1, NUSAP1, OLFML3,
OXA1L, P2RX5, PALMD, PCK1, PCOLCE, PCSK5, PCSK6, PDGFD, PDGFRL, PDZK1, PDZK1IP1, PIEZO2, PIK3C2B, PIPOX, PIR, PKP2, PLEKHB1, PLLP, PLPP1, PON2, PPP1R16B, PSMC3, PSMD4, PTPRN2, PUDP,
QPRT, RAB40B, RABGGTB, RAMP1, RAPGEF5, RARRES2, RASGRP3, RBP1, RGCC, RGS13, RNASE1, RNASET2, RNF128, RNF5, RRS1, SDC2, SEC62, SECISBP2L, SEL1L3, SELENBP1, SELENOP, SEMA3B, SERPINB6, SERPINE1, SERPINF1,
SERPINI1, SGCB, SLC12A2, SLC22A5, SLC27A2, SLC30A1, SLC44A4, SMC1A, SPINK1, SPINK5, SPON2, SPP1, SPRR1A, STAP2, STAR, STOM, SYBU, TBL1XR1, TCIM, TF, TFF3, THBS1, THY1, TIMM22, TMEM14A,
TMEM176A, TMEM176B, TMEM204, TMEM45A, TMT1A, TNFAIP6, TOB1, TP53I3, TPPP3, TRAM1, TSPAN1, TUBB2A, TUBB2B, TWIST1, TXN, UBE2B, UQCRB, YIPF5

Gene list: Ivacaftor
